CRCGN013_HEPG2_24H:O11
Homo sapiens, Harmonizome dataset Carcinogenome Chemical Perturbation Carcinogenicity Signatures

isobutyraldehyde 2.55 um perturbation at 24 h in HEPG2 (Carcinogenome)

Set type: small molecule perturbation
Association: gene-small molecule perturbation associations by differential expression of gene following small molecule perturbation
Measurement: gene expression by L1000 assay

Increased expression (26):
STK10 MAP7 CCDC85B GATA3 HERC6 SNAP25 CXCL2 CHN1 P4HTM EGF RRS1 DYRK3 PRR15L MGST2 CCNA1 FOS IKZF1 TBXA2R DYNLT3 ZFP36 PCDH12 CDK19 RAB11FIP1 HLA-DRA NUDT9
DDX60

Decreased expression (26):
- TLCD3A (TLC domain containing 3A)
- LDHD (lactate dehydrogenase D)
- PCNA (proliferating cell nuclear antigen)
- PKIG (cAMP-dependent protein kinase inhibitor gamma)
- PPP2R5E (protein phosphatase 2 regulatory subunit B'epsilon)
- GTPBP8 (GTP binding protein 8)
- UGDH (UDP-glucose 6-dehydrogenase)
- PCCB (propionyl-CoA carboxylase subunit beta)
- GNAS (GNAS complex locus)
- NRIP1 (nuclear receptor interacting protein 1)
- FHL2 (four and a half LIM domains 2)
- WASHC4 (WASH complex subunit 4)
- ZMIZ1 (zinc finger MIZ-type containing 1)
- ANKRD10 (ankyrin repeat domain 10)
- PIK3R4 (phosphoinositide-3-kinase regulatory subunit 4)
- SLC35F2 (solute carrier family 35 member F2)
- ITGB1BP1 (integrin subunit beta 1 binding protein 1)
- GRN (granulin precursor)
- DRAP1 (DR1 associated protein 1)
- OXA1L (OXA1L mitochondrial inner membrane insertase)
- CCNB1 (cyclin B1)
- VDAC1 (voltage dependent anion channel 1)
- LIG4 (DNA ligase 4)
- CRELD2 (CRELD disulfide isomerase 2)
- MLYCD (malonyl-CoA decarboxylase)
- SLC7A5 (solute carrier family 7 member 5)
